# ZNRF3

Organism: Homo sapiens
Source: Enrichr library LINCS L1000 CRISPR KO Consensus Sigs
Set type: genes differentially expressed after knockdown, knockout, mutation or overexpression of the named gene
Resource: https://maayanlab.cloud/sigcom-lincs/#/Download

Up-regulated or higher (243):
GIMAP4 NMI LCN2 KLK7 TRIM22 MRPS16 RGCC GASK1B HLA-A SERPINB4 RUNX3 CCT4 AK4 NOP10 CDH3 MAL CREM OAS3 ITM2A USP18 LASP1 MX1 PLAC8 PIP5K1B LAMP3
ITK PHF11 LY96 MS4A3 SPRY1 NDUFB5 DRC9 PODXL IL32 PPA1 SLC15A2 TESC PLK2 ISG15 S100A12 POLG2 GNAS CD59 PSMD10 OLFML2A DKK1 EDN3 RPL36AL YIPF5 RAD23B
IFI35 B3GNT2 ALDH3B2 PLSCR1 IFIT2 BST2 PEA15 IL13RA2 PAK1 ERAP2 ZDHHC6 FABP7 MUC4 MOCS2 HSP90AA1 CD164 LPAR6 IQGAP2 BEX4 HERC5 ERBIN MDH1 OAS1 ARHGAP15 TIMM8B
GNA13 EGR1 LCP2 GBP1 CASP10 BMP7 ADPRM GIMAP6 RTP4 RPL36 RGS1 B2M RMND1 SLPI NECAP2 RPL26 BCL11B GEMIN2 PI3 LMO2 ALG8 TCEAL2 TRAT1 SRSF1 CPVL
IL6ST GMFG S100A9 NEDD9 GYPC RBP1 ARMCX2 IFIH1 DNAJA3 PSMA6 GGH STK10 SLC39A14 CCR7 SNX3 NDUFB1 FADD MSLN BTN3A3 AP1S2 CCNG1 RPL35 TCEAL9 WDR55 OXTR
PIP4K2A LCP1 SNX11 CXCL11 VLDLR HERC6 TSPAN8 PGF SELENOT GPR171 SAMSN1 OSTM1 LAPTM4B CD300A STAT1 CD55 PAICS ELOVL5 HACD1 BEX1 CTSS RAB33A DDX60 TM4SF1 NPM1
PEG3 CD48 IFI27 CA2 CD53 CD200 IFI16 ANXA3 SLC6A14 MAT2B TFF1 RAB32 MED6 LEPROTL1 CLNS1A HLA-B DHRS2 DUOX2 SELL GSTO1 SAMHD1 IVNS1ABP GATA6 NCOA4 IMPA1
IFIT3 OASL NSA2 CLEC2B RPS27L BCL2A1 IFITM1 VSIG4 MPO HTRA2 ATP5F1C TTC1 DNAJC9 MARCKS IFIT1 ATF3 STAP2 NRN1 SLC35A3 EHBP1 SAMD9 ADGRE1 GIMAP5 TNFSF4 EVI2A
ABITRAM PTGER4 CHCHD2 CD36 ARPC5 HACD3 FCN1 APOC1 RPL35A NDFIP1 OAS2 BEX3 HEY1 PCLAF S100A8 RPP38 EDNRB TMEM230 GALNT6 IRF9 S100A7 MYH10 CXADR SNX5 CEACAM1
SGK1 HINT1 CXCL10 ABLIM1 SSR4 KLF4 ELL2 IFI44L ADI1 IFI44 TENT5A RSAD2 MIA ARHGEF3 RCHY1 PITPNC1 TNFSF10 PRKCQ

Down-regulated or lower (246):
ABCC3 ABHD2 ACAN ACAT1 ACAT2 ACD ACSL1 ACTA1 ADCY1 ADCY9 ADIRF AEBP1 AKAP8L AKR1C1 AKR1C2 ALDH5A1 AMIGO2 ANKRD10 ANKRD11 ANO10 ANPEP AP2A2 APLP2 APOD ARHGEF12
ASS1 ATP2A2 ATP2A3 ATP5F1D ATP8B1 BAD BAHCC1 BCL3 BCR BGN BICC1 BIN1 BLNK BRD4 BTG1 C1R CA12 CAPN1 CARD10 CASP2 CD81 CD9 CDC20 CFD CHD4
CHEK2 CHRDL1 CILP CKM CLEC3B CLU CNOT4 COCH COL14A1 COL16A1 COL4A3 COL6A1 COL6A2 COL6A3 COPG1 CRYBG1 CRYBG3 CSRP2 CTSZ CUX1 CYB5R2 CYBA CYP1B1 DDAH1 DEGS1
DGCR8 DLK1 DNM1L DPT DPYSL2 DST ECM1 EIF1AY EIF2S3 EIF5A ELN ENAH EPHA3 EPS8L2 ESRP2 FADS1 FASN FBLN1 FBN2 FBXW12 FHL1 FKBP9 FN1 G0S2 GDF15
GLG1 GNA11 GPNMB GPSM2 GSE1 GSTT1 HAUS2 HMG20B HNRNPL HOXC10 HOXC6 HSD11B1 IDH2 IGFBP6 IL1B IL1R1 IMPA2 IPO13 ISYNA1 JUP KDM5D KIAA0930 KLF10 KLF11 KMT2A
KRAS KRT18 KRT19 KRT8 LAMB1 LDOC1 LPAR1 LTBP3 MAF MAGEA3 MAOA MGLL MICALL2 MIOS MKNK2 MMP19 MMP9 MTCL1 MXRA5 MYBL1 MYL1 MYO5C NBEA NBEAL2 NBPF10
NDRG1 NEK2 NFAT5 NFATC3 NFKBIE NOTCH2NLA NOTCH3 NPAS2 NPIPB3 NUTF2 NVL OFD1 OLFM1 PAPSS2 PCCA PCOLCE PDGFRL PDLIM5 PDPK1 PENK PERP PLEC PLEKHA5 PLXNA1 PLXNB2
PPP1R1A PPP1R3C PPP3CA PRKCSH PSD3 PTPN13 RAB40B RABEP2 RAMP1 RCAN1 RGS17 RHBDF1 RPS4Y1 SCAF4 SCNN1A SDC1 SERPINF1 SETBP1 SGCE SIGLEC15 SIRT3 SLC16A5 SLC30A1 SLC38A1 SLC3A1
SPINK1 SPINT1 SPOCK1 SPON2 SSBP2 STEAP3 STK39 STT3A SYBU SYNE1 SYT1 TBC1D16 TBL1X TBL1XR1 TECR TFPI2 THBS4 TMEM131 TMT1A TMX4 TNFAIP6 TNFRSF1A TNNC2 TNNI2 TNNT1
TOB1 TPM2 TPSAB1 TPSB2 TRPS1 TRRAP TSPAN4 TST TXLNA VEGFA WNT5A XYLT1 YBX3 ZBTB20 ZBTB7A ZCCHC14 ZNF160 ZNF423 ZNF586 ZNF611 ZNF721
